Organism: Mus musculus
Source: Enrichr library RNAseq Automatic GEO Signatures Mouse
Set type: genes differentially expressed between conditions of a GEO RNA-seq study

Up-regulated or higher (250):
Swt1 Cd84 Gvin-ps6 Atrx Fcho2 Gdpd3 Usp53 Tet2 Lpl Foxp2 Cplane1 Zfp697 Patj Zfp638 Irs1 Svep1 Traf5 Dock4 Gm10521 Hnrnph1 Rock2 Gm13722 Nemf Pdgfra Ago3
Dmtf1 Gm42718 GM21962 GM17555 Gm17131 Gm6480 Dhtkd1 Gm43498 Ankrd12 Trps1 Trp53inp1 Gm12879 Gm14391 Zfp945 Vps13a Gm15824 Bicd1 Mbd5 Sik2 Ubn2 Rag1 Nbeal1 Gm2316 Or51ab3 Bdp1
Mkln1 Hook3 Pde4b Gm42857 Trim2 Gm43960 Akap9 Wdfy3 GM10719 Egfr Rbm26 Tmcc1 Phka1 Ttc14 Phf20l1 A330044P14RIK GM21897 Gm4631 Gpam Apobec1 Acss3 Atp8a1 Cpa6 Tmem72 Gm38184
Nipbl Gm20589 Fblim1 Gria3 AC182748.2 Pign Styk1 Gm42669 Pcm1 Ccnl2 Snapc3 Esco1 Pi15 Gm11960 Mga Cspp1 Dcbld2 Tcf4 Smc5 Gcc2 Chd6 Golgb1 Dgka Relch Ktn1
Golga4 Prpf39 Iqcb1 Fgd4 Gm21092 Pnisr Gm44715 Gm21244 Leng8 Fbn2 Mmp12 Zfp329 Gm45038 Tgif1 Dst Phf14 Ptbp2 Kif13b Fndc9 Zc3h7a Grk4 Zfp280d Gm37102 Rbm12b1 Clk4
Mrgprc2-ps 2610008E11Rik Haus3 Phip Gm17132 Scai Rbm39 Mterf3 Pcmtd1 Tlr1 Gm10780 Gm37601 AC132444.6 Gm11362 Reg2 Gm42927 Lcorl Mx1 Parp14 Tnrc6a Hddc3 Dclre1c St8sia4 Paxbp1 Stag2
Sat1 Gm38356 Alpk1 GM21750 Rbm12b2 Arhgef40 Snx13 Exoc6b Bod1l Thoc2 Pld1 Ifi203 AC182748.3 Nfat5 Wwp1 Lgr5 GM21833 Jmjd1c Phxr4 Mef2a Tbc1d2b Rbm6 Rabgap1l Cep162 Atp11c
Zfp488 Rbm5 Gm43540 Rc3h2 Irf4 Rbm41 Zfp644 Trip11 GM21961 Zfp1006 Gm44578 Acrbp Zfp125 Zeb2 Spag9 Pikfyve Gvin4 Ypel3 Dmxl1 Washc4 Cntrl Ppil4 Rab34 Krit1 Rev3l
Acad9 GM11027 Kansl1l Grk1 Thbs2 Bcl6 Il6ra Gsap Rbm4b Myo9a Bltp1 Pcmtd2 Appl2 Fyco1 Mylip Wapl Serpinb8 Psg16 Dnaaf9 Nktr Tmem87b Clk1 Tifa 5730480H06Rik Acadsb
Mob4 Usp40 Spopl Gm37515 Adam12 Cpm Slc38a9 Dennd2a Utrn Ccdc141 GM17571 Rb1cc1 Zfp950 Ift80 Zfp101 Zfp871 Sec63 Zfc3h1 Nopchap1 Pcf11 Dop1a Shprh G430049J08Rik Gm42785 Pot1b

Down-regulated or lower (250):
5031439G07Rik Aacs Acat1 Acly Acsl5 Actb Actg1 Actl6a Acy1 Aldoa Alyref Anp32b Ap1s1 Arhgdia Arhgdib Atic Atp13a2 Atp5f1b Atp5f1c Atp5f1d Atp5mc3 Atp5pd Atp5po Bri3bp Bzw2
C1qbp Cad Canx Ccnd2 Cct2 Cct5 Cct8 Cd248 Cdh17 Cdh2 Cdk2ap1 Cfl1 Cisd1 Cish Cnot9 Coro1a Cox5a Cox6a1 Cs Cuedc1 Cyp51 Dazap1 Dctpp1 Ddb1 Ddost
Degs1 Dhcr24 Dhcr7 Dpysl2 Dut E2f3 Eef1d Eef1g Ehd2 Eif1ax Eif3b Eif3i Eif4a3 Eif4b Eif4g1 Eif5a Emc10 Emid1 Eno1 Ergic1 Erhrt-ps Esyt1 Ethe1 Etv5 Ezr
Fasn Fbl Fdps Fen1 Fkbp1a G3bp1 Galk1 Gapdh Gart Gcsh Gm10123 Gm10259 GM11518 Gm9531 Grk6 Gstm5 Hmgcr Hmgn1 Hmgn2-ps1 Hnrnpab Hnrnpd Hsd17b12 Hsp90ab1 Hspa9 Hspd1
Hspe1 Idh3a Impdh2 Ipo5 Itgal Kars1 Khsrp Kit Kpnb1 Larp1 Ldha Lmf2 Lsm4 Mcm2 Mcm4 Mif Mrpl17 Mthfd1 Mybbp1a Myl12a Naa10 Napsa Ndufa8 Ndufc2 Nhp2
Nme1 Myc Nol6 Nolc1 Nsun2 Nudt19 Nutf2-ps1 Ola1 Orc6 Pa2g4 Pabpc1 Pabpc4 Pag1 Park7 Parvg Pcbp1 Pcna Pdia3 Pdia4 Pebp1 Pes1 Pfn1 Pgam1 Phgdh Pitpnm2
Plch2 Polr1a Ppm1g Prdx1 Prelid1 Prmt1 Prmt5 Prpf8 Prps1 Prr5 Psma4 Psma6 Psma7 Psmb3 Psmb4 Psmb8 Psmd3 Psme3 Ptbp1 Ptges3 Ptgr3 Ptpn6 Rac2 Rad23b Ran
Ranbp1 Raver1 Rbbp7 Rbmxl1 Rcc2 Rnf126 Rnps1 Rnps1-ps Rpa1 Rpn1 Rpn2 Rrp12 Rsl24d1 Sae1 Sap18b Sdhd Selenof Set Sf3b3 Sfxn1 Sh3bgrl3 Shmt2 Slc19a1 Slc25a1 Slc25a4
Slc25a5 Slc35a4 Slc39a11 Slc39a6 Slc7a1 Slc7a5 Snrpa Snrpb Snrpd2 Snrpd3 Acat2 Sqle Src Srebf2 Ssrp1 St3gal1 Stip1 Tcof1 Tcp1 Thoc3 Tkt Tmem119 Tmem97 Tomm20 Tomm40
Lcp1 Tpi1 Tpm3 Tshz1 Tsnax Tuba1a Tuba4a Twf2 Txn2 Txnl1 U2af1 Uba2 Ubb-ps Ube2l3 Ube2v1 Uck2 Vasp Vdac1 Wbp11 Wnt5b Xkr7 Ybx1 Ybx3 Ywhae Ywhag

Gene list: Withdrawal Mir-155 Hyperexpression Mir-155-Addicted GSE61851 1
Study: GSE61851
